# ZXDC KD HUMAN GSE45417 CREEDSID GENE 531 UP

Organism: Homo sapiens
Source: ChEA3 benchmark signatures
Content: genes that go up after a single transcription factor is knocked out, knocked down or overexpressed (GEO study)

Genes (195):
BTG2-DT, UGT1A8, APOBEC3F, GATA6-AS1, SLCO1B1, STN1, FXYD5, NMUR2, RNF151, PRSS3, LINC01350, CHRM3-AS2, ARMC3, LRRC75A, LDOC1, DZIP1L, NRSN1, GHRH, PRAC2, IER5L, TMED6, OR10A4, CA2, LIF, CAHM,
DCST1, CXCR4, ZNF543, LINC00708, COL6A3, TNFRSF13C, BEST2, DLL4, MAGEA10, TULP2, PCDHA6, RPL23AP53, SCGB1D2, CLEC10A, PPP1R14D, KIF7, MACROD2-AS1, FTH1, CXCL3, CPA5, IL21, TAS2R39, NRIP2, CADM3-AS1, FRMPD2B,
CRYBB3, LINC00330, MT1HL1, LINC00844, AMIGO1, NINJ1, VWA5A, LINC00328, INSL5, LINC01118, LINC01281, IZUMO1, TOGARAM2, LENEP, FLG2, SNAP91, LINC01241, CAVIN3, OSGIN1, GALNT8, QPCTL, ESRG, AQP9, ZNF205, ZG16,
HTR1A, FAM114A1, IL32, OR2H4P, QRICH2, CLCA1, SLC24A5, ADIRF, NUTM2F, MT1X, TMEM235, RNASE4, C8B, KL, PEBP4, PLEKHH3, HAND2, SLC2A2, LHB, PHEX-AS1, EPHX1, IGHA2, KRT83, REG1CP, HSD17B2,
HMOX1, MARCHF4, TFF2, LTBP1, EGR3, ZNF358, NOSTRIN, MEG8, ITIH1, ITGAD, GLI1, HOXA4, TPSB2, FOS, ABCG8, NKG7, NQO1, LINC00556, CES1, TMEM86B, DGKH, SIGLEC9, CDKN1A, CD69, VGLL2,
TNNI2, ZFAT, CTSL, LINC00165, PRB3, DMRTB1, MT1H, PEAR1, H2AB3, CYP2S1, FKBP6, RBMY1J, POM121L10P, SPAG8, VIM, GRID2, KRTAP9-9, CCL22, LRRC18, GAGE1, SEL1L2, PRSS27, TSKS, ASIC3, CARTPT,
PPT2, LINC01432, CLCN6, FAM222A, THBS2, SNPH, OR7A5, ANXA2R, MMP1, PPIF, CELF3, DPY19L1P1, PLA2G2F, MDC1, HPN, CXCL8, OR2L1P, CD52, ATOSB, SLC51B, MRGPRX2, CRIP3, NMRAL2P, LAMA5-AS1, SLCO6A1,
CEP95, RNF128, CLMP, SH3BGRL3, TRIM63, BFSP1, TIMP1, CRYBA4, SST, MFSD2B, PRR15L, IGKV1D-8, CACNG1, SMPX, SMCP, PKM, ARRDC3, FBXO36, MT2A, TPRN
